SA-427604
Homo sapiens, Enrichr library LINCS L1000 Chem Pert Consensus Sigs

Set type: genes differentially expressed after treatment with a drug or compound
Resource: https://maayanlab.cloud/sigcom-lincs/#/Download

Up-regulated or higher (246):
PLCE1, MAFB, TSPAN4, TASOR2, GALNT12, LYPLA1, GPR37, ASPN, WWP2, RFTN1, UGT8, AZIN1, ZNF264, PLEKHJ1, FABP5, SYNE2, MMP9, ZNF665, RELB, PAK6, PDZD2, ARHGDIB, FABP4, F13A1, GABRB1,
ANO1, MYRF, MSX1, TPSAB1, THY1, TMEM176B, ENPP4, NFATC3, KCNJ2, BGN, HIPK3, TYRP1, NES, PPIG, TIMM9, GAL, SLC11A1, FPR1, ZNF423, DDAH1, RASA4, P2RY14, SPINK1, DYRK2, SLC1A3,
GNAS, RNASE1, PCSK6, SNX7, CYB5R2, GATM, NEFM, GATA3, HIP1, SCGB2A2, QKI, YWHAH, NUP62, CILP, ADGRF5, SCG2, MFAP2, CXCL1, TSPAN3, LRP2, OSBPL11, RCBTB2, P2RY13, IRX5, RGL1,
TCN1, ABLIM1, PTH2R, OXA1L, TUBB4B, SERPINA1, TYMS, OSBPL1A, CSF2RB, MT1E, UBE2S, PPP4R3A, TCTN2, RGS4, DYNLRB1, HOXC6, S100A10, KIF3B, POSTN, ITM2A, CCR1, PLK1, CCNB1IP1, ARHGEF6, CYB561,
PARP2, LAMP5, BTBD3, FASTKD5, HSP90AA1, CLIC5, TEX10, PLEK, CD36, TRPM3, PELI1, PMEL, DLC1, PNMA2, IFIT2, SPEN, PLEKHF2, KCTD12, MFAP3L, CBFB, IL17RB, UBE2C, EPHA3, ANK2, NECTIN3,
DDX21, ADAP1, CA2, ABCG1, C5AR1, ZNF586, TNFAIP6, FCGRT, PLAT, IMPA2, SLC39A8, AURKB, CHN1, CRABP1, ZNF22, NGRN, ALDH3B2, PVALB, ESRP1, HMGB2, FRY, TPPP3, RCAN1, KRT2, GK,
MMP19, LIPG, CIT, PLBD1, DICER1, PLXDC1, TUBB2B, TLR4, AQP9, MBP, MARCKS, MXRA5, NPL, OLFML2A, TLR2, HEY1, CD93, ZFHX4, P2RX5, SELENOP, CPA3, TOX, TYMP, ESF1, PSMA7,
PDP1, FZD6, G0S2, BCL6, SENP6, RAPGEF5, C3AR1, APOLD1, CDH11, FBP1, FCGR3B, MAB21L2, MTDH, FLT1, EGLN3, VNN1, EPB41L3, RGS5, CD14, ASPA, POLE2, NUTF2, PEG3, GNA13, UGT2B28,
HBB, NFATC1, ZNF512B, AUTS2, HRH1, EIF1AX, COL3A1, EML4, SCD5, HOXD1, RGS13, MAF, AK1, TNS3, FRS2, HOXC10, CHI3L1, CXCL8, HAL, IGF1, NINJ1, AGPAT2, TMEM176A, ACSL1, MAPRE1,
ARHGEF40, LYZ, DAAM1, TPSB2, SCYL2, MCF2L, GALNT6, PELI2, HOXB6, FMO1, KHDRBS3, MTUS1, SPARCL1, CRIP1, RASGRP3, GASK1B, TREM1, DAPK1, ICAM1, SLCO4A1, TPX2

Down-regulated or lower (244):
ABCC1, ABCC3, ABCC4, ABHD4, ACP5, ACTG2, ADAMTS1, ADGRG2, AHSP, AKR1B1, AKR1B10, ALDH1A3, ALDH3A1, APOA1, APOB, APOBEC3G, APOC1, APOD, AQP3, AREG, ARG2, ARGLU1, ARHGEF18, ATMIN, ATP1B3,
ATP5PD, BCAS3, BPGM, BST2, C5, CAMK2N1, CARHSP1, CARS2, CBR3, CD320, CD40, CDC25B, CDK19, CDK8, CHEK1, CLCA2, CLCC1, CLGN, CLU, CNN1, COL4A5, CRCT1, CRISP3, CRNN, CSGALNACT1,
CSRP1, CTH, CTNND1, CYBC1, CYP1B1, DCTD, DDX3Y, DEFB1, DEGS1, DEPP1, DES, DPP4, DRAP1, DSP, DUSP5, EFEMP1, EGF, EIF1AY, EOGT, EVPL, EXOC7, FABP6, FBXO11, FCER2, FCMR,
FGG, FHL1, FKBP11, FOSB, FOXF2, FST, FZD5, G6PD, GALNT7, GCLC, GCLM, GDF11, GLRX, GNPTAB, GPRC5A, GPRC5C, GPX3, GREB1, GYPC, HBZ, HMGA1, HOPX, ID4, IDH1, IFITM1,
IGFBP1, IGFBP2, IGFBP5, IGFBP6, IL10RA, IRS2, ISG20, ITGA4, JCHAIN, JPT1, KCNK3, KCNN4, KCTD5, KDM5D, KLF1, KLK2, KLK3, KRT13, KRT15, KRT81, KYNU, LAMC1, LCP1, LDLRAP1, LDOC1,
LEPR, LGALS1, LLGL2, LRP4, MAP3K5, MDFIC, MICAL1, MKRN1, MMP7, MRPS16, MSMB, NARF, NBL1, NEFH, NPAS2, NPTX2, NPY, NQO1, NR0B1, NR4A2, NUP85, OAZ3, OLFM4, OPN3, OSR2,
PAGE4, PALLD, PCP4, PDE5A, PDLIM4, PDZK1IP1, PDZRN4, PHLDA1, PHLDA2, PIEZO1, PITPNC1, PLCB1, PLN, PNRC1, PPOX, PRKD1, PROM1, PRPSAP1, PSCA, PSMB9, PSMC3IP, PSPH, RAP2A, RBM38, RER1,
RGS20, RHCG, RNF167, RNF43, RPS4Y1, S100A8, SEC24C, SEL1L3, SERPINE2, SFN, SIK1, SLC12A2, SLC15A2, SLC25A16, SLC47A1, SLC6A14, SLURP1, SOAT1, SOCS2, SORT1, SPART, SPATS2, SPINK2, SPTSSA, SRGN,
SSR4, SST, STAT1, STN1, STON1, SUCO, TALDO1, TBPL1, TCF21, TCIM, TFF1, TFPI, TGFBI, TGM1, TGM2, TIPARP, TM4SF1, TM4SF20, TM9SF2, TMCO1, TMED3, TMEM106B, TMOD1, TMPRSS2, TNC,
TNFRSF21, TPM2, TRAPPC3, TRIM16, TUBA4A, TXNDC15, TXNDC9, UBE3C, UCHL1, UCHL3, USP9Y, VAMP8, VSIG10, WASF1, WNT5A, XPO7, YPEL5, ZBTB16, ZNF217
